GPR110 knockdown 96h PC3
Homo sapiens, Enrichr library L1000 Kinase and GPCR Perturbations

Set type: genes differentially expressed after knockdown, knockout, mutation or overexpression of the named gene
Resource: https://clue.io/

Up-regulated or higher (300):
RUNX1T1, ILKAP, GRIK2, ZIC1, DUSP7, MMP1, GRID2, DNAJB2, DELEC1, YOD1, PCDHGA10, CTSD, KLK15, CACNA1F, SSTR3, LARP7, SLC38A10, EPB42, ZNF80, YWHAQ, UBXN7, ADAP1, ERP44, CHST8, PPIEL,
DSG2, GRIN2A, SLC1A4, PBOV1, FKBP1B, ADH1A, CTDP1, CASP10, KIR2DL3, NRL, TRIM31, HSD17B1, NCOA3, FOXH1, MC3R, TULP3, OR7C1, TRIM2, COL16A1, NOS3, NCR2, BRSK2, PNP, SP2, MEAK7,
B3GALT4, LOC400084, HSD17B2, SOCS1, BICRA, ETV2, RPL13, XBP1, ADAMTS13, DUSP21, PDE6C, OR3A2, CNOT4, ATP6V1G2, CCDC81, NOL3, OPRD1, PRDM9, MLNR, FARP2, EZH1, SLC1A7, CLTB, WDR25, TECTA,
TACR1, TP53AIP1, LOC389906, HES1, SLC67A1, MRPL2, GCNT4, NOL7, FKBPL, PLLP, CDYL, KRTAP9-9, CDK5R1, SLC4A10, CRYBG2, KNL1, DGCR6L, CEP250, FOXO3, ANGPTL8, SLC52A1, TRAK1, RPS25, H1-5, DNAJB4,
PRR13, ACSBG1, ATP6V1E1, WBP2, WDR6, ACTL6B, MAP1LC3B, RPL3, ZNF674, GEMIN7, PHF20L1, NCR1, B3GALT1, LARGE1, KIR2DL4, SOX14, H2AC18, SEC14L5, UGGT2, P2RX7, ABCD2, PCDH12, LAMC2, XRCC4, SPRED2,
MIR622, CACNB4, RPS3, SYT12, RAP1A, ENTPD7, MBD1, SEC14L1, FSCN2, PTCD1, HCG4, RAP2A, RFPL1, LILRP2, H2BC11, TANK, FRYL, PLA2G2E, PFKFB2, CTRB2, ALOXE3, RPL35A, DRD2, STX6, CRYBB2,
GBX2, ETV3, E2F2, WNT6, MYT1, ITIH2, KDM3A, NTRK3, OR1F2P, HDAC11, CDKN2A-AS1, XRCC6, PSORS1C1, KCNJ9, CPLX2, GPR85, HES2, MXRA8, GBP2, ADGRF1, RAP1GAP, IFNA1, LGALS4, KIF26B, RNF38,
TMEM40, OPRK1, COQ8B, SYT5, TESK1, CCDC92, FAIM2, HSD11B2, DECR1, SLAMF8, SIRT7, TUBB4A, MYO7B, RMC1, BTG2, PDE4C, INS, IL9, GRK1, FLCN, GPR143, HOXD12, RBM22, ZNF771, AARS1,
GADD45A, F2, TRAPPC6A, PITPNM3, CNPPD1, UBE3B, MYCNOS, KIF25-AS1, TPSG1, SCIN, VAC14, SLC5A2, SBNO1, TIGD6, GPR173, UMOD, NXPH4, TCEAL2, CPEB3, PGCKA1, EDA, CERNA1, DAXX, KCNH1, RS1,
AVEN, CBLB, MMP15, KREMEN2, SMYD3, PSG6, IST1, ANGPTL2, SEC22A, SNAP91, ELP6, FDFT1, RANGAP1, WDR5B, CELA2B, RPN1, KCNQ2, SMG7-AS1, H4C7, CSF2RA, YJU2B, HAPLN2, TIPARP, PKD1L1-AS1, TRIM15,
PQBP1, BCL2L2, UBE2D3, CASZ1, ALDOB, SLAMF7, ACHE, C19orf73, P2RY1, EGLN2, JAG1, MGAT5, LINC03124, CFAP43, GRTP1, APCS, STYK1, BDKRB2, BLCAP, CFAP45, HSD17B7, TMEM59, TTLL7, ZNF16, GRIN1,
H6PD, POLL, CHN2, MAD2L1BP, CSNK1A1, PRKAG2, PCDHB17P, RAI14, PCDHB8, GABRB1, F2RL3, NECTIN3, SH2D3A, SPIN2A, LAMA4, BTNL3, GARNL3, FER1L4, SPATA2L, GCM2, ATP1B2, C8G, ETV6, BAHD1, RPL9

Down-regulated or lower (300):
RIN3 CDK2AP1 APH1A PRM1 CCDC28B HLA-F-AS1 NUP62 ACAT1 ZNF223 UPF2 NUP88 HRH1 CEBPZ COLEC10 JPT2 TAF6L RFWD3 MDFI KCNJ14 CNTNAP2 H3C3 AAGAB CCNB2 EFCAB6 NCLN
RNF8 CNTRL GTPBP1 FFAR2 SOCS7 LOC730227 HPRT1 FAM66D ATF7IP2 KDM4D TCP10L TPM1 MIEF1 ETF1 VPS45 DCTD ADAM20 TPRA1 LBR NRF1 INTS14 ERC1 FAM120C IARS1 TRAF3
DNAJC9 PSME3 THRA GPR137 ZSCAN12 WNT8B COPS3 GET1 ERCC2 ZNF556 HADH TGFBRAP1 AGMAT PAN2 FMO3 SF3B3 GSTM1 FANCI CDHR1 PIN1 ZNF813 RRP1B FAT1 APIP CLASP2
RNPS1 TMEM267 HEATR3 TNP1 MSH3 FAM110D VPS4A GABBR2 CHMP6 LAMB4 TROAP ULK4 SCARB2 DCC TMEM121 GCNT2 GSTT4 TSPAN14 ARHGEF11 CHRD APBA1 PPIL2 DPF3 CD1C FAM204A
NDUFA5 PRPF19 FAM30A TAF4 RAB1B SUV39H1 PPP2R5A ERMP1 SPATA2 NUDT7 QPRT TOR3A RHO DHX29 ARFGAP2 NUP188 CCND1 TRPV6 CCT2 SLC8B1 DNAJC7 CHRNA6 NSMAF EXOG AKAP17A
CTAGE9 TXLNG NPAS3 DPH2 NKX3-1 DHFR KATNB1 HMMR SMC1A ZNF280B CYC1 FOXN1 PCNX4 CEMIP2 TAF5 RUVBL1 OTUD3 BUB1 RUNX2 ZFP2 FANCG PSEN2 ST3GAL4 SCAND2P PLCB2
SH3BP1 INTS11 FGF6 ZSWIM1 FSTL4 CENPN TAS2R16 MIA2 SMARCA2 OCLM TCF3 PCSK7 NUP62CL TRIM38 TXNRD1 LINC01711 H2AX VIM FKTN PTPA CDCA8 SMARCD2 KIFC1 CPNE3 EMC1
DNM1 CHEK1 TRAK2 CCHCR1 VPS13D ING2 BRD8 NOL6 STAP2 ELK1 PLK4 ENGASE PDCD11 BRCA1 TAS2R7 SAMD4B PRKN TRAF2 PML CBR3 ZIC4 TIPRL LYPLA2P1 KYNU EXOSC9
ADO LTB4R SLC6A15 TMEM50A SEC23IP SOSTDC1 ZNF197 ERLIN2 PHTF1 WDR4 DIMT1 NISCH PEX12 B3GAT3 NOC2L TSC22D2 POLG2 SZRD1 CYP2W1 PDLIM3 EIF4E WNT10B YTHDC2 INTS15 ZNF507
ACTL7B ATAD3A EXOSC2 RPS24 YIF1B SACM1L SMO RHBG RDH8 COPS7B AP2S1 ATG10 ARMC7 KIF15 PIGB TIMELESS HAB1 UBE3C SMU1 NUP58 MELK ARMCX4 DONSON RTF1 LRRC75B
FGL1 MYCBP2 PARP1 GPR45 MAX CCL7 TNFAIP2 MUC8 MCM6 UBE3A TNK1 SIRT6 MYCBP DIAPH2-AS1 EID1 PRORP ICMT METAP2 USP19 ATXN10 CPS1-IT1 LOC647070 PTBP3 RAB4A EIF2AK2
COQ10B CHMP7 IL12RB1 ZMPSTE24 RGS13 HAUS5 PSMD12 ISOC1 NUBP2 FIBP PPP2R2D KCNK7 NUP85 RRP15 COX16 SLC16A10 CREG1 CHAC1 PAXBP1 UBR7 SCCPDH PRSS23 POT1 SIPA1 CHKA
